Organism: Mus musculus
Source: Enrichr library Drug Perturbations from GEO
Set type: genes differentially expressed after treatment with a drug or compound
Resource: http://www.ncbi.nlm.nih.gov/geo/

Up-regulated or higher (244):
Apol7c, Parp12, Hcar2, Tnip1, Serpine1, Cxcl9, Ldha, Gm13363, Bcl3, Tifa, Cldn2, Sumo1, Cxcl10, Xdh, 3930401B19Rik, Zfp598, Cp, Helz2, Orm2, Ikbke, AW112010, Ptpn2, Irf1, Serpina10, Pla2g12b,
Irgm1, Irf7, Ccrl2, Ier3, H2-K1, Abca1, Fgl1, Srgn, Slc17a2, Zfp36l1, Il1r1, Tlr2, Tnfaip3, Zfp36, Ifitm3, Pzp2, Pnrc1, Mmp13, Pik3ap1, Iigp1, Mt2, Vcam1, Susd6, Retreg1, Rela,
Jun, Cldn14, Ifi47, Sult1a1, Phlda1, Ptpn1, Mup7, Tbk1, Ccl9, Rcl1, Depdc7, Lcn2, Plcxd2, Birc3, Calhm6, Foxa3, Lbp, Nherf1, Slc41a2, S100a9, Dnajb9, Hamp, Serpina3m, Lpgat1, St6gal1,
Itih3, Slc30a5, Ifit2, Rnf19b, Rnd1, Fga, Tpm4, Orm1, Whr1, Gbp7, Katna1, Snx10, Mpeg1, Pnp, Hmox1, Rnd3, Hspb8, Cyp2c70, Pfkfb3, Psma5, Stap2, Gbp3, Arid5a, Mt1, Socs3,
Psmb10, H3f3b, Raph1, B2m, Psme2, Birc2, Ppa1, Igtp, Fgg, Tmem176b, Cebpb, Plk3, H2-Q7, Gbp10, Tgtp1, Actg1, Glul, C1s1, Pnp2, H2-T23, Ddx3x, Serpina6, Arhgef26, Lilrb4a, Serpina3g,
C2, Cish, Hspa1b, Actb, Xbp1, Cd14, Rnase4, Gadd45g, Ttpa, H2-D1, Cyp1a2, Saa1, Hspa8, Rnf213, Cyp4a14, Cxcl11, AI195470, Irf8, Nfkbia, Hp, Usp18, Dtx3l, Ripk2, Apobec1, Gbp2,
Apol9b, Man1a, S100a8, Ccl2, Myd88, Socs2, Akap12, Gna13, Il1rn, Cd274, Gjb2, Ifit3, Plscr1, 1200015M12Rik, Irgm2, Ifit1, Pcyox1, Prg4, Ch25h, Ifitm2, G3bp2, Stat3, Rhob, Nnmt, BC023105,
Egfr, H2-Q6, Mx2, Stat1, Fh1, Id3, Isg15, Tor1aip2, Pawr, Clp1, Sod2, Mup3, Tgm2, Rtp4, Col4a1, Apcs, 1200016E24RIK, Nfkb1, C3, Clpx, Hpx, Parp14, Rnf125, Tapbp, Ubd,
Psmb9, Fmo3, Lrg1, Ptp4a1, Bag3, Igfbp1, Crp, Egr1, Eif1a, Osgin1, Pim1, Nlrc5, Atf3, Daxx, Id2, Nfkbie, Serpina3n, Gbp6, Tnfaip2, Cxcl1, Pim3, Gbp2b, Steap4, C4bp, Saa4,
Clic4, Junb, Serpina7, Slc39a14, E430024C06RIK, Rcan1, BC094435, Itih4, Icam1, Fn1, Saa3, Rrs1, Fgb, Adam9, Parp9, Pid1, Sowahc, Serping1, Saa2

Down-regulated or lower (354):
Ces1f, Slc25a5, Ddt, Ndufv3, Gjb1, Slc27a5, Akr1c12, Ttc36, Acbd5, Ndufv2, G0s2, Acly, Rpl7a, Serpind1, Hsd3b5, Uox, Rarres1, Ugt2b5, Tbcel, Gm8615, Cyb5a, Chdh, Gucd1, Akr1c14, Hagh,
C8a, Aadac, Pxmp4, Gsta3, Lpin2, Msrb1, Abca8a, Slc40a1, Gys2, Tst, Lims2, 1810019D21Rik, Slc38a4, Aqp8, Serpina3k, Azgp1, Elovl2, Urah, Tdo2, Mup2, Rpl35a, Igf1, Pah, Cyp2f2, Cat,
Nudt7, Amacr, Klf15, Glrx5, Upp2, Hrg, Tob1, Eif4a2, Hgd, Sgk2, Zfyve21, Slco1b2, Ephx2, Fdps, Fasn, Proc, Fabp1, Ca5a, Vkorc1, Acat2, Pnpla7, Ass1, Ndufa13, Ca3, Nat8f1,
Itih2, Apof, Ndufa8, Rpl13, Ndufs3, 6430706D22Rik, GM20253, Glyat, Rpl39, Stard10, F7, Ces3b, Etnk2, Apoc1, Gcsh, Chchd2, Higd1c, Aqp9, Msmo1, Evi5, Ugt2b34, Hsd3b7, Ppara, Abhd14b, Fdx1,
Aldob, Tmbim6, Tmt1b, Cox6c, Cfhr1, Tmem254, Tmt1a, Cebpa, Fads1, Rps27a, Apoc3, Paqr9, Arg1, Got1, Slc37a4, Fads6, Ftcd, Nrn1, Slc25a47, Cyp4f15, Cldn3, 4633401B06Rik, Cyp8b1, Apol7a, Gm5526,
Alad, Bkgd, Hmgn2-ps1, Cxcl12, Mknk2, Enpep, Sc5d, Maob, Tecr, Haao, Stbd1, Pxmp2, Hgfac, Lpcat3, Ephx1, Creb3l3, Calm2, Pcbd1, Depp1, Cox5a, Srebf1, Mup10, Akr1c6, Sord, Bnip3,
Herpud1, Acsl5, Pon1, Aox3, Hba-a2, Slc22a30, BC005537, Tmem150a, C1qbp, Glud1, Rpl6, Rpl10, Gm4076, Ndrg2, Cps1, Mid1ip1, Fads2, Lect2, Rbbp7, Acss2, Sult2a8, Hsd3b3, Slc38a3, C9, Hadh,
Fam47e, Ugt2a3, Adipor2, Atp5mk, Tlcd2, Psen2, Serpinc1, Mug3-ps, Chchd10, Ebp, Sdhb, Dhtkd1, G6pc1, Eno1b, Alas1, Uba52, Gls2, Ttc39c, Hal, Ces1d, Rnf103, Pnpo, Vcp, Gm16374, Reep6,
Mlxipl, Mttp, Aldh4a1, Rps29, Ghr, Plin2, Eef1a1, Rbp4, Rpl28, Inmt, Abcg5, Chac2, Hmgn1, Slc29a1, Nit2, C78339, LOC100048884, Hjv, Elovl5, Slc19a2, Slco1a1, Selenbp1, Slc2a2, Idh1, Cyb5r3,
Oaz1, Trim28, AY036118, Slc46a3, Ak2, Gpt, Uqcrc1, LOC100503721, Tsc22d1, MARC2, Keg1, Cyp2d10, Cyp2a12, Pygl, Slc10a1, Apoa5, GM3601, Serpina1a, Txndc5, 0610005C13Rik, Gstp1, Fbp1, Gm10268, Cdc50b, Ugt2b1,
Miga2, Pemt, Ugt2b35, Aldh9a1, Rps28, Pde3b, Rpl17-ps10, Apoa1, Pbld1, Hamp2, Abcd3, Ahcy, Hsd3b6, Nipsnap1, Eva1a, Fah, Atp5f1b, Cyp2c54, Arrdc3, Mug1, Rps7, Lactb2, F5, Klkb1, Slc25a1,
Igfbp4, Rdh7, Tpi1, Hsd11b1, Ubc, Phyh, Gpam, Otc, Serpina1d, Slc27a2, Gulo, Oaf, Cyp3a25, Zfp871, Cyp7a1, Rpl31-ps12, Nrep, Eif1, Apoc4, Cyp2a5, Me1, Hhex, Gabarapl1, Rgs16, Hes6,
Dbp, Tat, Stard4, Ftl1, Pcyt2, Ugt2b36, C8b, Gclc, Atosa, Rida, Sema4g, Hmgcs1, Gamt, Cideb, Ugt1a10, Atp5mj, Afm, Nr0b2, Ppia, Acaa1b, Grb7, Angptl3, Ahsg, BC024137, Suclg1,
Acsl1, Cyp2d9, Uqcrb, Qdpr, C8g, Cox6b1, Mtarc1, Thrsp, Atp5pf, Cyp2d26, Adh1, Hbb-b1, Cisd1, Ces1c, Vdac1, Rgn, Pacsin2, Eif5, Aldh8a1, Sec14l2, Pigr, Sar1b, Dmbt1, Gapdh, Pck1,
Hpd, Tprkb, Serpinf1, Cyp2c50

Gene list: CONCANAVALIN A 596316 mouse GSE17184 sample 3366
Study: GSE17184
